Gene list: equilin-5255
Species: Homo sapiens
Database: Harmonizome dataset CMAP Signatures of Differentially Expressed Genes for Small Molecules
Set type: small molecule perturbation
Association: gene-small molecule associations by differential expression of gene following small molecule perturbation
Measurement: gene expression by microarray

Increased expression (100):
MYBL1, SNHG14, FGFR1, TREM2, MAOA, ITGA3, MINK1, ARTN, ZFAND5, CRMP1, C1QB, CD58, N4BP2L2-IT2, SYNE3, MX1, SHFL, DVL2, GRIK5, PEX5L, DDX28, PIM1, SEMA3B, CYP24A1, EPHB2, PKNOX2,
DMPK, TTC39A, AKAP8L, FOXG1, THRB, MARK2, EGR3, RNF208, ITIH2, CHAC1, RBFOX1, GPR3, CLEC11A, CD6, ZNF76, SOX9, SLC7A11, NPC1, MAFF, FBXO2, NAV2, NPR3, MDM2, C3, RAB6A,
NMRK1, SPN, INO80D, PCDHB11, LTC4S, TLR1, DNALI1, CYP2C9, EHBP1L1, TESMIN, DMXL2, ITPR1, NFKBIL1, CHRNA3, TGM2, CCDC70, MTMR7, EXOSC1, HECW1, ETV5, OMG, MAGEA3, MIER2, FAM30A, KLHL20,
PPP3R1, RSU1, MOB3B, LIFR, SLC43A3, F5, GLS, JAK2, GHRHR, ATP8A2, FUT4, SRF, TMOD2, MICAL2, ICOSLG, NF1, NKX2-5, DOK2, MEF2D, NAA11, TBKBP1, TNXB, HHAT, CD52, SHOX2

Decreased expression (98):
GAMT, PCDHB13, H4C6, ARHGEF17, CLSPN, COPZ2, ALOX12P2, FKBP10, SLC27A6, EPB41L5, IFI27, ABCB9, RNPEPL1, DDX54, FGF13, PRSS53, ZNF428, OAS3, PRR4, CLGN, SAYSD1, MYOZ3, IRF9, TMPRSS2, CNNM4,
MAFB, RASSF8, SLC9A1, NDRG1, NPFFR1, CEP295, FBXO31, MACO1, TCTA, TYRP1, B9D2, S100A7, ETV6, EFNA1, P2RY1, HSD17B1, SEMA4A, FRMD1, PACSIN3, NDST2, IRF1, CCDC25, KDM5C, PTGER2, VEGFC,
OPA3, RAB3D, HOXC8, ITGA10, OSGIN1, KIF5A, HYI, ASPHD1, SCAI, STRA6, DNMT3A, ABCA7, C8ORF60, SPRY1, GPATCH2L, AGMAT, GK3, GUSBP3, ARC, GNG4, IFI6, LY6G6C, CXXC4, ZCCHC24, ETNK2,
SLC12A9, ZNF329, TNFSF18, RAB3IL1, USB1, NACA2, RPL10L, ABCA12, HSD17B14, IGFBP6, NPTX1, TARP, CLCN6, PGP, NME5, SERPINF1, EPHA4, GABRB2, SCML2, CXADR, TMEM53, ZSWIM1, ALG12
